Organism: Homo sapiens
Source: Harmonizome dataset LINCS L1000 CMAP Chemical Perturbation Consensus Signatures
Set type: small molecule perturbation
Association: gene-small molecule associations by differential expression of gene following small molecule perturbation
Measurement: gene expression by L1000 assay

Increased expression (3):
- NR3C1 (nuclear receptor subfamily 3 group C member 1)
- SIRT3 (sirtuin 3)
- DNM1L (dynamin 1L)

Decreased expression (2):
TUBB6, CDC25B

Set: BRD-K49705175
